Organism: Homo sapiens
Source: Harmonizome dataset Carcinogenome Chemical Perturbation Carcinogenicity Signatures
Set type: small molecule perturbation
Association: gene-small molecule perturbation associations by differential expression of gene following small molecule perturbation
Measurement: gene expression by L1000 assay

Increased expression (692):
C5, ATG7, TLR4, CCL7, TRAK2, TGFB3, LILRA6, FSD1, TLR8, ATG14, HTR2C, ZNF280D, ICAM5, APBB3, COL4A4, PEX11B, SPANXB1, ABCF1, CINP, NCF2, SMAD1, EPHA3, UCP1, LAIR1, MMP2,
MKNK1, FPR2, PRTN3, KERA, TAS2R10, ANO2, ARHGEF11, EYA3, ACKR5, PDE2A, ZFP2, KHDC1L, SLC4A2, APBB1IP, DBF4B, PTPRJ, DFFA, F2RL2, SLFN12, SCARF1, RPA4, OR2S2, IRAK3, TFEC, ARL15,
CD1D, CDK3, DNMT3A, ACADL, ANO3, CABP5, ZNF480, SIGLEC9, CDKN1B, IMPG1, SLC25A16, BTG4, NOL3, POU2F3, VTI1B, PON3, CHRNB3, IFNA8, ZIC3, SLC68A1, ITGA1, NOX3, C8G, FAM135A, FZD1,
LGSN, EXO5, CASP5, CEP170B, BCL9, ATP11A, GPATCH8, MBL2, DPYD, KRTAP9-9, RALGPS2, TAS2R16, APOL6, DMXL2, ZNF587B, PIK3C2G, HTR1E, CSAD, TFDP3, STARD8, NANOG, SCAI, HABP2, ZKSCAN8, DAND5,
C4BPA, ORM2, ANGPTL3, LRAT, PTPN6, LOC100996750, USH2A, CCR2, TLL1, LRRC40, ALDH3A2, ABHD18, RFX3, TEX12, WIF1, SERPINA4, PLPPR4, CRHBP, AKR1C4, TAS2R7, CDH8, ZNF34, FSTL4, ARHGAP28, H2AB2,
MAGEB1, CCR1, TEP1, ZBTB3, LDOC1, GABRA4, CLEC1A, AIG1, KIAA0408, OR52A1, PPWD1, CFHR2, EFCAB6, FEZF2, HAO1, FAM124B, STX11, HTR3A, NREP, SLC16A1, GPR88, PIK3R5, CCDC102B, TESK1, TNIP3,
HOXB5, CASD1, GPR176, ACVR2B, GABRA5, PALMD, CALCRL, LATS1, OR12D3, DHX8, PBOV1, IFNA5, PKDREJ, LRIG2, MTOR, CEP41, PDE6C, RFTN1, HNRNPCL1, XCR1, PLGLB2, ZNF273, TAPT1, ADAMTS20, FMO3,
CPSF4, AP4E1, FOXD3, CHRNB4, TRPC6, HCN4, CMKLR1, HOXA2, FCAR, LMX1B, ZNF154, CP, GPR50, PPARGC1B, ARMCX4, RDH8, THPO, DIAPH3, DRD1, GIMAP6, FOXH1, IL15RA, OLR1, SOX14, CYP26A1,
GRB7, SUPV3L1, UTF1, ZFYVE26, MMP27, PDE6H, CD40, AANAT, RCBTB2, GHRH, PDCD1LG2, BUB1B, ASMT, ZNF471, SLC2A11, FLVCR2, KCNJ2, GPLD1, TAF1C, NMBR, CD300C, ALPL, G6PC1, PRR14L, FGR,
ZNF492, CYSLTR1, F13B, ZNF507, FGF23, ODAD2, ASIC2, ERCC4, ARHGEF38, SCHIP1, LINC02854, RAPGEF4, TRPC5, TRAPPC11, DCTN6, ZNF585B, TCEANC2, PPIAL4H, GPR6, SRD5A3, HOXB2, IAPP, TREM1, PAPOLG, CEP72,
MSTN, MECR, KLF8, KALRN, PRH1-TAS2R14, NPVF, DAAM2, IFNA2, NKRF, KRTAP1-3, MLNR, TLR5, IL12B, TLR3, RPS6KA5, ZNF571, TIMP2, MTNAP1, GIMAP4, BTBD7, C3AR1, HHLA1, BFSP1, ZNF75D, CYSLTR2,
NPAP1, ZNF780B, ZBTB44, MSH4, AIPL1, VPS50, P2RY13, TRHR, CFAP68, ADAMTS5, PCDHA9, CDCA4, MRPS18C, GPR32, MGAT4C, VENTX, SSX1, KCNAB1, MAP3K7CL, GNB3, ADGRA2, DGKB, ART4, PTPRB, CPB2,
LONRF3, CLEC5A, TNFSF15, GABRG3, THRB, ZNF674, CNTLN, BMP4, GNGT1, CHIA, CYP39A1, PRPSAP2, PF4V1, F9, COL4A3, LRRC8B, SLC8A1, IFNA16, HTR1D, TRIM46, NDUFAF5, NRXN3, CD86, PSG3, TLR1,
AQP9, HTR1A, ZNF682, OR2F2, HELLS, GCNT2, BTBD8, LPA, IFT74, OR2J2, GLYR1, LIFR, DCUN1D4, SLC11A1, CXCL11, STMN3, MYH4, TAS2R9, TBC1D22B, PMM2, SLC2A2, ZNF749, RNF146, ZNF804A, MORC1,
MTMR7, OR2B2, ZNF254, ZNF589, ZNF208, TUT4, PLCL1, FETUB, TAS2R3, CCRL2, SERPINB10, GCGR, TERT, FOXE3, LRIT1, PDE5A, SFTPB, OPRK1, NTNG2, LINS1, NAALAD2, NEURL1, PCDHB1, FCN2, LOC128966601,
FAABTP, ZNF81, DDX11, FAM204A, INHBC, TAAR2, FGA, SCN8A, GCM2, EDIL3, ZNF442, ADPGK, KCNV2, ZCCHC4, CYP2C8, BET1, ECHDC3, FAM13C, LBX1, RANBP17, MAGIX, TTC33, BTC, GRK3, PEDS1,
ERV3-1-ZNF117, PITPNM3, POLR3C, CFHR3, RNF115, ADTRP, ZNF493, SNX7, MAIP1, MCF2L2, GJA9, MAPK7, NUDT2, RECK, H2BC17, TAF6L, MSR1, C8B, PDE6B, ZSCAN26, CNKSR2, C5AR2, ABCG5, OCM2, DOC2A,
PPEF2, WDR7, APCS, SLC4A5, GSTA1, GABRA3, ZNF223, OMP, RAB40C, PRMT8, DRAM1, SMIM8, KDR, OTUD7B, LAMB4, PILRA, SIRPA, KITLG, EGLN3, SLC38A4, RGS18, TRIM49B, INTS9, CCDC144A, DGKI,
ATXN3L, FGFR2, PPP1R13B, FBF1, ZNF407, RFPL1, GC, TAS2R4, INTS14, TGFB2, VAV2, ZNF180, IFNAR1, MTMR11, PPFIA2, IFT70A, H2BC15, CCDC121, IMPG2, AMELX, RASL10A, LIN9, ADAM18, CEP152, HS3ST3B1,
PIK3CA, CCDC25, PLA2R1, ADCY10, TAF7L, PHC1, GUCA1ANB-GUCA1A, DHX57, CNPY3-GNMT, SPTLC3, RBM41, ANKS1B, NOCT, CLEC7A, GABRG2, IL4, DPP4, DCAF8, RBMXL2, EFR3B, AGBL3, GTF2H4, TUBAL3, EXTL2, ASGR2,
SLC34A2, IFT54, GNRHR, SLC14A2, PDE12, ADCYAP1R1, RAB20, EMILIN2, SGK3, SPRED2, ZNF157, DRD5, OR2W1, FLT1, KCNJ13, ANAPC2, KRT38, HNMT, CMKLR2, POU5F1, FABP6, PDE3A, IL5, OR2J3, PACC1,
ZNF440, GLRA3, WNT3, SETDB1, DRD3, FSCN2, NHLRC2, TAAR5, FERRY3, PRDM9, CDKL1, PLA2G2F, UNC93A, GABRR1, RIMBP2, EFEMP1, C8A, SYN2, TJAP1, KRTAP2-3, HIVEP3, ZNF257, GSTCD, ZNF549, GNRH1,
ZNF467, NAIP, RABL6, ZKSCAN7, IFI44, PFKFB1, TRAPPC13, NPHP1, BBS9, AK5, EPB41L5, TNF, TBR1, KCNK13, FSHB, CASP10, MEX3D, AKAP5, CPSF7, SPICE1, ALKBH1, SYN3, HESX1, KIF13A, PIAS4,
CCR8, ZNF232, GPR15, FGD2, PTGIR, KANSL1L, KCNIP2, VHL, FSHR, AICDA, SSTR4, GPR37, DIRAS2, CPLANE1, RIC3, TEX14, LOC128966622, TPH1, APOC3, FBXW10B, OR10H2, TTC23, IL17F, RTN2, PREX2,
TACR2, ZNF550, PSME3IP1, PCDH11X, SEZ6L2, ZNF395, DTWD1, CRHR2, TACR3, SHB, SLC26A4, FKRP, GTPBP10, ZNF132, CIAO3, ANGPTL8, KMO, STX4, DIPK1A, ADGB, TTLL4, CNGB3, COQ8B, ZC3H14, IL2RA,
PRR15L, ZCCHC10, MAP3K7, IFNA1, FGF22, DCAF4, INHBE, MAGEA8, CACNA1C, RAVER2, TEDC2, HERC3, DUSP21, ACTL6A, CTLA4, SLC9A3, FPR3, SCN3A, GNAT3, COL4A5, AVPR1A, CD84, MEST, ABR, PPIP5K1,
POU1F1, GSTA3, ZNF234, ABCG4, PCDHA6, MTERF4, IL10, WDR70, CNTNAP2, RPL10A, SPAM1, ADAMTS6, OLFML1, ZKSCAN4, NTSR2, IL33, PDE1C, LMO7, TDRKH, HOXD12, ZSCAN9, SPANXA1, OR3A2, RNF17, MBNL3,
IGSF6, PDYN, ZNF214, KCNA4, STON1, ZC3H3, DAZL, PCLO, USP27X, ADH1A, SEMA3D, COL3A1, RAD21L1, RUSC2, CISH, TIPRL, COL5A1

Decreased expression (83):
TUBB6 TM9SF3 MSN BASP1 JMJD6 TCTA KRT14 LAP3 CAB39 ANXA2 ATP6V0B LOC112694756 LRPAP1 THAP11 KDM3A MAP4K4 UBE2C TPM4 CLTB TWF2 CTSW VAT1 TMED3 MSL2 CDKN2D
TLE1 GRPEL1 HSD17B10 ARPC5L STUB1 RNF4 MXRA7 CHMP6 ENDOG EDF1 DYNLRB1 TEX264 PABPC3 KCNK1 RABAC1 CDK4 JAK1 HSPA1A CHST11 COTL1 MED28 BLCAP KIAA0232 MALT1 PFN1
GOLGA3 ZPR1 ARL6IP4 MTDH CDC20 ATP13A2 TM9SF2 QDPR DDX42 FAM53C PSMG1 RFC2 TMEM109 SUN2 STT3A TUFM CPEB1 SNRPD3 MCUR1 RPN1 NENF AKAP17A GLB1 WDR1 SPRR2B
LTK PTDSS1 NME4 RLIM YTHDF3 LAGE3 PRAF2 AVEN

Gene set: CRCGN017_MCF10A.TP53.M_24H:P19
n-(2-bromo-2-ethylbutanoyl)urea 99.21 um perturbation at 24 h in MCF10A.TP53.M (Carcinogenome)
